Gene set: 24hr cephalothin
Species: Rattus norvegicus
Database: Enrichr library TG GATES 2020
Set type: genes differentially expressed in rat or human cells and tissues after a compound
Resource: https://toxico.nibiohn.go.jp/english/

Genes (134):
- Srsf4 (serine and arginine rich splicing factor 4)
- Mfsd2a (MFSD2 lysolipid transporter A, lysophospholipid)
- Ggt5 (gamma-glutamyltransferase 5)
- Dact2 (dishevelled-binding antagonist of beta-catenin 2)
- Fkbp5 (FKBP prolyl isomerase 5)
- Zfp518a (zinc finger protein 518A)
- Ctdspl2 (CTD small phosphatase like 2)
- Usp2 (ubiquitin specific peptidase 2)
- Mpeg1 (macrophage expressed 1)
- Akr1c3l1 (aldo-keto reductase family 1 member C3-like 1)
- Pxmp4 (peroxisomal membrane protein 4)
- Slc38a2 (solute carrier family 38, member 2)
- Rasgef1b (RasGEF domain family, member 1B)
- Snrnp25 (small nuclear ribonucleoprotein U11/U12 subunit 25)
- Nedd9 (neural precursor cell expressed, developmentally down-regulated 9)
- Golt1a (golgi transport 1A)
- Dab1 (DAB adaptor protein 1)
- Rab30 (RAB30, member RAS oncogene family)
- RT1-T24-4 (RT1 class I, locus T24, gene 4)
- Zfhx4 (zinc finger homeobox 4)
- Mx2 (MX dynamin like GTPase 2)
- Zfp189 (zinc finger protein 189)
- Igf2bp3 (insulin-like growth factor 2 mRNA binding protein 3)
- Klf13 (KLF transcription factor 13)
- Opn3 (opsin 3)
- Mbnl3 (muscleblind-like splicing regulator 3)
- Ppp1r26 (protein phosphatase 1, regulatory subunit 26)
- Gpcpd1 (glycerophosphocholine phosphodiesterase 1)
- Ddit4 (DNA-damage-inducible transcript 4)
- Tnfsf13 (TNF superfamily member 13)
- Plin2 (perilipin 2)
- Lgalsl (galectin-like)
- Pstk (phosphoseryl-tRNA kinase)
- Rapgef5 (Rap guanine nucleotide exchange factor 5)
- Ca1 (carbonic anhydrase 1)
- Insig1 (insulin induced gene 1)
- Pkib (cAMP-dependent protein kinase inhibitor beta)
- Stbd1 (starch binding domain 1)
- Tgif1 (TGFB-induced factor homeobox 1)
- Supt20h (SPT20 homolog, SAGA complex component)
- Ccnd1 (cyclin D1)
- Cd14 (CD14 molecule)
- Ip6k2 (inositol hexakisphosphate kinase 2)
- Tsku (tsukushi, small leucine rich proteoglycan)
- Polg2 (DNA polymerase gamma 2, accessory subunit)
- Esm1 (endothelial cell-specific molecule 1)
- Rnf125 (ring finger protein 125)
- Itga6 (integrin subunit alpha 6)
- Zfp420 (zinc finger protein 420)
- Id2 (inhibitor of DNA binding 2)
- Klf15 (KLF transcription factor 15)
- Greb1l (GREB1 like retinoic acid receptor coactivator)
- Dimt1 (DIM1 rRNA methyltransferase and ribosome maturation factor)
- Pex5l (peroxisomal biogenesis factor 5-like)
- Slc13a4 (solute carrier family 13 member 4)
- Ppp1r14a (protein phosphatase 1, regulatory (inhibitor) subunit 14A)
- Oaf (out at first homolog)
- Miox (myo-inositol oxygenase)
- Hyal3 (hyaluronidase 3)
- Tuba4a (tubulin, alpha 4A)
- Lmo7 (LIM domain 7)
- Stac3 (SH3 and cysteine rich domain 3)
- Lgsn (lengsin, lens protein with glutamine synthetase domain)
- Pklr (pyruvate kinase L/R)
- Spring1 (SREBF pathway regulator in golgi 1)
- RT1-CE1 (RT1 class I, locus1)
- Arhgef26 (Rho guanine nucleotide exchange factor 26)
- Hspa1a (heat shock protein family A (Hsp70) member 1A)
- Nr0b2 (nuclear receptor subfamily 0, group B, member 2)
- Cstpp1 (centriolar satellite-associated tubulin polyglutamylase complex regulator 1)
- Rbm39 (RNA binding motif protein 39)
- Lbp (lipopolysaccharide binding protein)
- Irf7 (interferon regulatory factor 7)
- Cimap1b (ciliary microtubule associated protein 1B)
- Creg1 (cellular repressor of E1A-stimulated genes 1)
- Foxo3 (forkhead box O3)
- Wsb1 (WD repeat and SOCS box-containing 1)
- S1pr2 (sphingosine-1-phosphate receptor 2)
- Scd (stearoyl-CoA desaturase)
- Gck (glucokinase)
- Cdkn1a (cyclin-dependent kinase inhibitor 1A)
- Slc16a13 (solute carrier family 16, member 13)
- Slco1a4 (solute carrier organic anion transporter family, member 1a4)
- Il6r (interleukin 6 receptor)
- Nfyb (nuclear transcription factor Y subunit beta)
- Rnd3 (Rho family GTPase 3)
- Cdc42ep4 (CDC42 effector protein 4)
- Zfp618 (zinc finger protein 618)
- Ramac (RNA guanine-7 methyltransferase activating subunit)
- Dhx58 (DEXH-box helicase 58)
- Edc3 (enhancer of mRNA decapping 3)
- Pim3 (Pim-3 proto-oncogene, serine/threonine kinase)
- Lpin1 (lipin 1)
- Arl4a (ARF like GTPase 4A)
- Gstt2 (glutathione S-transferase theta 2)
- Cpt1a (carnitine palmitoyltransferase 1A)
- Brf2 (BRF2 general transcription factor 3B subunit)
- Oas1a (2'-5' oligoadenylate synthetase 1A)
- Ppm1k (protein phosphatase, Mg2+/Mn2+ dependent, 1K)
- Srxn1 (sulfiredoxin 1)
- Crem (cAMP responsive element modulator)
- Srsf5 (serine and arginine rich splicing factor 5)
- Proser2 (proline and serine rich 2)
- Mlc1 (modulator of VRAC current 1)
- Pde4b (phosphodiesterase 4B)
- Nup54 (nucleoporin 54)
- Fzd1 (frizzled class receptor 1)
- Acox2 (acyl-CoA oxidase 2)
- Mt2 (metallothionein 2)
- Gpr146 (G protein-coupled receptor 146)
- Madd (MAP-kinase activating death domain)
- Ildr2 (immunoglobulin-like domain containing receptor 2)
- Inmt (indolethylamine N-methyltransferase)
- Klf9 (KLF transcription factor 9)
- Zfp354a (zinc finger protein 354A)
- Herpud1 (homocysteine inducible ER protein with ubiquitin like domain 1)
- LOC100910558 (uncharacterized LOC100910558)
- Mx1 (MX dynamin like GTPase 1)
- Ifit3 (interferon-induced protein with tetratricopeptide repeats 3)
- Lox (lysyl oxidase)
- Tob2 (transducer of ERBB2, 2)
- Klrg1 (killer cell lectin like receptor G1)
- Serpina7 (serpin family A member 7)
- Irf2bp2 (interferon regulatory factor 2 binding protein 2)
- Cdkl4 (cyclin-dependent kinase-like 4)
- Hyls1 (HYLS1, centriolar and ciliogenesis associated)
- Tnfaip2 (TNF alpha induced protein 2)
- Srd5a1 (steroid 5 alpha-reductase 1)
- Nfe2l2 (NFE2 like bZIP transcription factor 2)
- Ablim3 (actin binding LIM protein family, member 3)
- Ddx52 (DExD-box helicase 52)
- Mid1ip1 (MID1 interacting protein 1)
- Tprn (taperin)
- Cebpb (CCAAT/enhancer binding protein beta)
